Organism: Homo sapiens
Source: Enrichr library Aging Perturbations from GEO
Set type: genes differentially expressed between older and younger samples
Resource: http://www.ncbi.nlm.nih.gov/geo/

Up-regulated or higher (361):
ABCA17P, ACSM3, ACVR1, ACVR1C, ADGRG6, ADRA2A, AGAP9, AGO3, AGT, AHR, AKAP19, ALDH1A1, ALPK1, ALS2CL, AMOTL2, ANKRD50, ARL11, ARL17A, ARL5A, ARMCX3, ATP5PB, AUTS2, B4GALT4, BMPR1B, BTG1,
C21orf91, CADPS2, CC2D2B, CCDC121, CCDC93, CCNL1, CD151, CD200, CD37, CD69, CDC42-IT1, CDH7, CDK5RAP2, CENPC, CEP76, CFHR1, CHMP4C, CHRM3, CISH, CLCN6, CLINT1, CLK1, CLUH, CMTM8, CNPY2,
COG2, COG3, CPEB3, CPLX1, CRHBP, CSF2RB, CYP2B6, CYP4V2, CYTH1, DACT1, DAPK1-IT1, DCAF8, DDIT4, DLK1, DNAJB2, DNM3, DUSP2, DUSP6, ECHDC3, EFNA1, EGR1, EID3, EMCN, ENOX1, EPC2,
EXOC8, FAM124B, FAM133A, FAM238B, FAM24A, FAM47E, FAT4, FBXW4P1, FCER1A, FEM1C, FIGN, FKBP1B, FLJ00290, FLJ41455, FLJ44896, FLJ46875, FOS, FPGT, FREM1, FUT1, GCC2, GCSAML-AS1, GIN1, GMPR, GPRASP1,
GSTM5, GTF2A2, H1-2, H2AC18, H2AC6, H2BC21, H2BC4, H3C10, HES1, HLA-DRA, HLA-DRB3, HNRNPH2, HOXA5, HOXA6, HOXB2, HPRT1, HSP90AB1, HSPA1A, HSPA1B, HYMAI, ID1, ID2, ID2B, IDH1, IER2,
IER3, IER5, IFIT1, IFRD1, IFT88, IL1B, IL7, IMPA1, JUN, JUNB, KANSL1, KBTBD7, KCNJ5-AS1, KCNN4, KCNQ1OT1, KIAA0485, KICS2, KLHL26, L3MBTL4, LEMD3, LINC00482, LINC00654, LINC00881, LINC01551, LMBRD1,
LOC100128288, LOC100128751, LOC100131316, LOC100132741, LOC100240735, LOC100272216, LOC100286909, LOC100287834, LOC100505820, LOC100505956, LOC100506098, LOC100506819, LOC100506974, LOC100506979, LOC100507279, LOC100510224, LOC101927204, LOC114224, LOC145694, LOC153682, LOC285812, LOC388820, LOC389765, LOC400464, LOC644656,
LOC728061, LOC728613, LTO1, LZTS3, MACIR, MAGEE1, MAP7, MB21D2, MBTD1, MCEE, MCTP2, MEG8, MELTF-AS1, MEX3B, MINPP1, MIR101-1, MIR155HG, MKNK1, MLLT3, MORF4L2, MRC1, MRFAP1L1, MRPL30, MSI2, MTX2,
MYB, NAA25, NANOG, NAP1L3, NDUFA13, NFE2, NFKBIA, NKAIN2, NKX2-3, NME8, NMNAT3, NNT-AS1, NSD1, OR2W3, OR7D2, PBX2, PCAT6, PCDH17, PCDH9, PCDHGA4, PDZD2, PEX12, PGAP4, PGBD4, PHLDB2,
PIK3CB, PIP5KL1, PLA2G4C, PLAG1, PLGLA, PLOD2, POP4, PPP2R2B, PPP2R2D, PRKG1, PRKX, PRODH2, PRR16, PRR34-AS1, PTAR1, PTGS1, PTGS2, PUDP, QPCT, RAB29, RABAC1, RALBP1, RBM18, RBM27, RFX3,
RGPD2, RGPD5, RGS1, RGS18, RGS2, RLIM, RNASEL, RPA4, RRN3P2, RTN1, RUNDC3B, RYK, RYR3, S1PR4, SAFB2, SANBR, SCAF4, SCG5, SCN9A, SDCCAG8, SEC14L1P1, SELENOM, SELP, SERPINI1, SETBP1,
SEZ6, SHE, SLC19A2, SLC1A6, SLC25A44, SLC35E2A, SLC38A9, SLITRK5, SMOC2, SNORA28, SNORD104, SNORD116@, SPATA31F2P, SPIN4, SREK1, SRSF3, SSBP3-AS1, ST6GAL2, STK4, STON2, STXBP5, TAFA2, TAMALIN, TARBP1, TBC1D24,
TBXA2R, TCEAL2, TDRD12, TESPA1, THAP10, THSD7A, TIGD1, TIPE2, TLR3, TLR5, TMEM140, TMEM200A, TMEM98, TNFSF4, TNIP1, TOPORS, TPGS1, TRA2A, TRHDE, TRHDE-AS1, TRIOBP, TVP23A, TXNIP, TXNL1, TXNL4A,
TXNRD3, UBLCP1, UNC5A, VAMP7, VANGL2, VIP, VIRMA, VPS37A, WBP1L, WIF1, XIRP2, XIST, YBEY, ZBED6, ZC3H7A, ZFP36, ZNF107, ZNF182, ZNF204P, ZNF217, ZNF225, ZNF232, ZNF273, ZNF383, ZNF418,
ZNF468, ZNF585A, ZNF594, ZNF610, ZNF652, ZNF792, ZNF804A, ZNF813, ZNF818P, ZNF827, ZXDA

Down-regulated or lower (239):
LOC100505497, VSIG1, CSTA, NUSAP1, RGL4, BLZF1, GNG11, LOC439911, SGK1, ADAM30, MIPEPP3, HEXIM1, LINC00944, GPATCH11, LOC100288271, GBP1, LGALS3BP, MRPL50, TCAM1P, GPX2, HROB, SLFN13, AFF3, RWDD2B, SLC16A3,
CFAP95, SLC37A4, BAALC, USP27X-DT, OSTM1, C1QTNF12, HECW2, RASEF, LOC100130642, PI4KAP1, LINC01215, GATA4, LOC100506238, ERP27, ZNF165, PROK2, GAPDH, RAD51AP1, ASL, PI4KA, TMEM132E, C10orf95, MYADM, SPAG1, CFAP100,
GGH, EMP1, GUSBP5, NCAPG, SLC38A11, LINC00921, LOC100507507, ANKRD36B, LEF1-AS1, CCDC158, C1orf54, PIERCE2, RFC4, HELQ, SDF4, LOC100506418, LOC100507316, GPR183, ELANE, SALL3, LOC541472, CXCL8, LOC101928767, DLGAP5, TSLIG2,
BTF3L4, CAPNS1, MND1, FOXC1, PBK, C12orf75, LOC100506266, LOC100128079, CHST3, NCF4, VPS26A, STAT1, LOC642980, LOC100505797, CA2, PEX6, SPCS2, GAD2, G0S2, GJA1, LOC100287689, TYROBP, FGF14-AS2, PPP2R1B, FREM3,
PCK2, FAM224B, NCOA7, NIT1, LOC100130360, FLJ38379, SLC25A4, LOC100510495, OAS1, TIGAR, NT5C1B, SERPINA1, NDUFB1, SUSD3, RILPL2, UNC13B, ZNF578, SPATA31F1, GLRX5, MALRD1, KLF6, MIF-AS1, TIPARP, CORO1A, ATP2B1,
EIF3G, FANCG, COL22A1, CXorf65, PATE1, CCZ1B, ARL4C, GUSBP4, PAX8-AS1, TGFB1I1, OSTF1, NEFH, LOC100510649, KNG1, DNAI3, TRBV27, LOC100287572, RPS4Y1, ANKRD16, GAA, LOC100134822, SFTA1P, GAR1, TPM4, DNAH12,
KRT222, AGO2, RBM20, DNAH5, SIDT1, CDC45, LOC729658, WDR38, EIF1AY, ANXA2, SHISA2, CCN2, RSPH10B2, MT-ND6, SPACA3, PLEKHH2, LOC100506856, MNDA, IFI44L, PDE4B, FAM47A, TARP, BIK, KDM5D, UNC80,
ADM5, FBXO43, LOC100507226, ZDHHC13, WHR1, RNF125, FOXM1, CYTH3, TBX3, IGSF5, TUBB6, CETN2, LOC731852, LOC100505622, IGHMBP2, TXLNGY, IGFBP7-AS1, GNA14, CSRP2, FADS2, ABCC1, LGALS1, PATE2, LOC100506606, SDC3,
APOBEC3B, FRG1, MAMDC2, WDR86, LOC100506629, ADA, E2F1, TOM1, LOC100287621, ACTL9, SPC25, SYNC, LOC100508544, ATP1B4, NPW, VILL, DNAJB12, ATP8B4, LOC285957, TST, CENPH, C1QTNF4, DEFB132, IMP4, LINC00355,
KIF18B, WDR46, AKAIN1, FZD10-AS1, EPR1, FRG1BP, C16orf54, FAM193B, SIX3-AS1, CCNB1, SV2C, KCNK17, LOC100506926, TEX26

Set: Human bone marrow-derived, hematopoietic stem cells (HSC) 25 years vs 51 years GDS3942 aging:86
Study: GDS3942
